Organism: Mus musculus
Source: KEA3, kinase perturbations GEO library
Content: genes that change after a single kinase is perturbed (GEO study)

Genes (337):
Cfap68, Clmb, Stmp1, Rtraf, Abca1, Acadm, Acsl1, Acta2, Add1, Adipoq, Adipor2, Adrb3, Akirin2, Aldh1a7, Amy1, Anapc5, Anxa5, Aoc3, Aplp2, App, Art3, Arxes2, Asns, Asnsd1, Atp1b3,
Atp5f1c, Atp5f1e, Atp5pf, Atp5po, Atp6v0e2, Atxn10, B3galt2, Bmi1, Bnip3l, Btn1a1, C3, Tmem250, Steep1, Cavin1, Cavin3, Ccnl2, Cct4, Cd151, Cd164, Cd1d1, Cd1d2, Cd59a, Cebpa, Ces1d, Chchd10,
Chchd3, Chd4, Cib2, Cisd1, Cmbl, Cnbp, Col4a1, Col4a2, Col5a1, Col6a1, Copb2, Cops9, Cox6a1, Cox7a2, Cox7b, Cpne3, Cpsf3, Cpt1a, Crip1, Cript, Cs, Csad, Csde1, Csnk1g2, Ctsl,
Cyb5a, Cycs, Cyp2e1, Dap3, Ddt, Ddx17, Degs1, Dhrs7b, Dock9, Dpep1, Dpm3, Dpt, Dstn, Dync1h1, Ech1, Eif4a2, Eif4ebp1, Emp1, Enpep, Enpp2, Ephx2, Esyt1, Etfb, Etfdh, Ewsr1,
Fabp4, Fbn1, Fcgbp, Fdft1, Fkbp9, Fmo1, Fmr1, Fndc1, Fnta, Fyttd1, Gabarapl1, Gas5, Ginm1, Glrx3, Glud1, Gm10221, Gm10709, Taf9-ps, Gm14326, GM19491, GM19558, Gnai1, Gnas, Gng5, Gorasp2,
Gpx4, Gsk3a, Gstk1, Gstm1, H2-L, H2az1, H2bc4, Hadh, Hbb-b1, Hbb-b2, Hdhd2, Hdlbp, Hibadh, Hif1a, Higd2a, Hint2, H3c14, Hmgcs1, Hmgn1, Hp, Hsd17b11, Hsdl2, Hsp90ab1, Hsph1, Iars2,
Id3, Ifi27l2a, Ift88, Igsf10, Isoc1, Itgav, Itgb1, Itih5, Itm2c, Ivns1abp, Kat2b, Lamp2, Lep, Lgals1, Lmo4, Lpin1, Lpl, Lpp, Mapk6, Marchf6, Mbnl1, Mfap5, Mfge8, Mgst3, Mid1ip1,
Mpc2, Mprip, Mrpl18, Mrpl27, Mrps21, Mup3, Mycbp2, Myl1, Mylk, Naca, Ndfip1, Ndrg2, Ndufa5, Ndufa7, Ndufc1, Ndufs6, Ndufv1, Nedd4, Nek7, Nfe2l2, Nfkb1, Nisch, Nnat, Nnmt, Nomo1,
Nop10, Nr1h3, Oat, Ogt, Ormdl3, Paip2, Pcbp2, Pcyox1, Pdcd4, Pdgfra, Pdk4, Peg3, Pepd, Pgm2, Pgrmc1, Pkp4, Plin4, Pnpla2, Pnrc2, Polr2l, Polr2m, Postn, Ppp2cb, Ppp2r5a, Prkar1a,
Prnp, Prxl2a, Psma3, Psmb1, Psmd1, Psmd11, Ptms, Ptp4a1, Ptp4a2, Ptpa, Pxmp2, Qdpr, Rab2a, Rab7, Rab9, Rabac1, Rarres2, Rasd1, Rbbp7, Rbp4, Reep5, Retn, Rflnb, Rhob, Rhoq,
Rmnd5a, Rnasek, Rnf181, Rpl19, Rpl21, Rpl22l1, Rpl27a, Rpl34, Rpl36, Rpl37a, Rpn2, Rps11, Rps15a, Rps17, Rps19, Rps26, Rps27a, Rps27rt, Rps28, Rragc, Rxrb, S100a11, S100a13, Sar1a, Scd1,
Sdhaf1, Selenof, Sft2d1, Sfxn1, Sh3bgrl, Sidt2, Slc12a2, Slc1a5, Slc25a20, Slc25a4, Slmap, Smoc1, Smpdl3a, Sncg, Snrpd2, Sod1, Spg21, Sptbn1, Srp14, Srsf11, Srsf2, Stt3b, Sun2, Svil, Sypl1,
Timm13, Tmem119, Tmem134, Tmem205, Tmem43, Tmem50b, Tmem70, Tmod3, Tmprss2, Tnpo1, Tpgs2, Tprg1l, Tsc22d1, Txndc17, Txndc5, Ube2l3, Ube2r2, Ubl3, Ubl5, Ubr4, Ugt1a10, Unc50, Uqcr10, Uqcr11, Vkorc1,
Vps29, Vps54, Wbp1, Wdr77, Wfdc21, Ybx3, Ypel3, Ywhag, Zfand6, Zmynd11, Zranb2, Zwint

Set: FGFR1 ACTIVEMUTANT MOUSE GSE3260 SAMPLE 1850
